Organism: Homo sapiens
Source: Enrichr library Diabetes Perturbations GEO 2022
Set type: genes differentially expressed in disease samples or models against controls
Resource: https://appyters.maayanlab.cloud/#/Gene_Expression_T2D_Signatures

Up-regulated or higher (157):
ARHGEF16 PKMYT1 TNNT2 PLEK2 ACTA1 DSC1 SHF GEMIN4 ALDH18A1 DYRK3 ADCY1 PSAT1 PKLR SLC2A4 MTHFD2 EYA1 ZFP42 ACTA2 ABCA4 PCDHGA8 SLC5A2 KCNIP3 CD7 PCDHB8 MACC1
TNNC1 CRISPLD2 EGR3 PSD RAD51B ZBTB3 FAM131A NIPAL2 HSBP1L1 GSPT2 ERICH5 MEOX1 CBR3 EN2 ANGPTL8 A4GNT ADAMTS8 PKD2L1 VWA1 CNTN2 GLRA3 GPR84 GRM1 GPR55 MMP13
EREG GZMA TBX15 CCL5 RAB15 PARPBP SLC28A1 GZMB PTGES SP5 ZDHHC1 RASAL3 FASN EVC2 ATP2B2 GNA14 SPATA25 FXYD4 GSTM3 NFKBIL1 CABP2 PDE11A DERL3 THRSP ELOVL6
B4GALNT3 SLC6A5 FOS PAQR4 XIRP1 PCDH20 NOL4 GSN HEY2 GPR33 CXCL5 ANKRD55 MLF1 GFAP GPR173 SF3A2 CCL7 FIGNL1 RRM2 HORMAD2 CYP26A1 HCN3 ATP8A2 SHISA7 CCDC69
MID1IP1 MRC2 ANKRD29 PNPLA3 CC2D2B LPCAT4 ART3 FOXQ1 SULT2A1 EMP1 RGS16 HCRTR2 MPPED2 HYAL4 LHX6 CTSW CDH19 LEPR HAMP ADCY2 CHST12 HR SPATC1 MMP7 GCK
CD244 PPARD GPR141 PNPLA5 MYPN MDK CHRNA4 RND2 LPIN1 NCR1 CSN2 LRP2BP ACLY CCDC89 LRTM2 DCTD EDA2R NUPR1 SHH DLGAP5 WFDC3 GNAT2 SRPX VPREB3 KLK8
FAIM2 SMPDL3B ACACA GLIPR1 LAT ZXDA CNTD1

Down-regulated or lower (200):
ACOT1, ACOT2, ACOT6, ADCY4, ADGRG2, ADRA1A, AFF3, AIFM3, ALOXE3, ANGPT1, ANKS6, APLN, ARHGAP33, ARID3B, ARMCX4, ATP1B4, ATP2A3, ATP4A, AZIN2, BCDIN3D, CABP4, CAMKMT, CCL19, CD79A, CDS1,
CELSR2, CENPM, CENPN, CEP131, CERKL, CES4A, CFAP54, CFD, CFTR, CHAD, CHADL, CHCHD6, CIB3, CIDEA, CIDEC, CITED4, CKAP2, CLSTN1, CNNM1, CNTNAP1, CPZ, CTSE, DDI2, DDX25, DGKH,
DISP2, DNAH11, ELANE, EPB41L3, EPB41L4A, EPS8L1, EXOG, FERMT1, FGD1, FGD2, FLRT3, FMNL1, FMOD, FPR2, FRS3, FUT1, G0S2, GADD45B, GNB1L, GPATCH3, GPC3, GPR161, GPRC5B, GYPA, HCAR2,
HHIPL2, HOXD11, HOXD9, HSF5, IGFBP5, IL12RB1, IL21R, IL2RA, IL3RA, INHBB, KANK3, KBTBD11, KIF18B, KLF17, KRT19, KRT23, LAMB3, LDB3, LMTK1, LRRC15, LRRN4, MAP10, MARVELD3, MFSD2A, MGAT3,
MMP27, MOBP, MSLN, MUC1, MUC16, NBL1, NDN, NKAIN4, NLRP12, NMB, NME4, NOXO1, NPNT, NPTX1, NRDE2, NRG2, NRXN3, NTRK1, OSBPL6, PAK3, PAQR5, PAX5, PAX9, PCDHB7, PCK1,
PCOLCE2, PDE10A, PHOSPHO1, PKDREJ, PKHD1L1, PKNOX2, PLA2G4B, PLIN4, PMM1, PNLDC1, POU2AF1, POU5F2, PPIL6, PRF1, PRICKLE1, PTGDR, R3HDML, RAB11FIP4, RAB26, RAB30, REM1, RFX4, RGS4, RHBDL1, RSPO1,
S100A3, SAMD10, SAXO6, SCNN1G, SEMA5B, SERPINE1, SEZ6, SGPP2, SH3BP4, SH3RF2, SLC13A4, SLC16A13, SLC25A30, SLC2A13, SLC4A1, SLC4A3, SLC6A16, SLC75A1, SLC8A3, SPA17, SPDL1, SPTA1, STAC2, STOML1, SYBU,
SYNE3, SYNGAP1, TBC1D22B, TCEAL1, TCF24, TCHH, THEMIS, THSD1, TMCO6, TMEM119, TMEM132E, TMEM171, TMTC1, TNC, TPM2, TRAF1, TRPM1, TRPV3, TSPAN32, UNC93A, UPK1B, UPK3B, VWA3B, XKRX, ZG16

Set: GSE101657 KetogenicDiet Mm Liver
Study: GSE101657
